Ritonavir-1200 mg/kg in CMC-Rat-Kidney-5d
Rattus norvegicus, Enrichr library DrugMatrix

Set type: genes differentially expressed in rat or human cells and tissues after a compound
Resource: https://ntp.niehs.nih.gov/drugmatrix/

Up-regulated or higher (308):
Ppfibp1, Pacsin2, Pnrc2, Cdipt, Rida, Diaph1, Nherf1, Rpl10, Tbce, Hadhb, C1qa, Osgin1, Upb1, Ehhadh, Pan3, Tagln2, Unc93b1, Timm13, Tmed2, Tmed10, LOC120101643, Dennd5a, Aif1, Laptm4b, Rexo4,
Cdh1, Ndufb5, Fth1, Gsta2, Psme1, Napg, Slc22a1, Akr7a3, Slc25a30, Bola1, Rnf19a, Bpnt1, Rbm39, C5h1orf210, Itpa, Npm1, Lhpp, Decr1, Rps6, Cndp1, Bdh2, Selenow, Bkgd, Mrps23, Mxd4,
Stk10, Nnt, Cxcl11, Herpud1, Kcna2, Gstm1, Gsta3, Abcb6, Tnfrsf12a, Atp5mc2, Acadl, Wls, Nfib, Nedd4l, Slc3a1, Tgoln2, Mif, Csrp1, Eif5, Psme4, Irak1, Eif4a1, Gda, Nr1h4, Prdx1, Rnf130,
Serbp1, Spp1, Dnpep, Hao2, Rmi1, Etf1, Rpl10a, Myh9, Tmlhe, Rdh16, Esd, Tarbp2, Comt, Odc1, LOC366772, Cnn3, Hmgn1, Rps11, Ankrd13c, Tsen34, Uqcrc2, Atrnl1, Arrb2, Eif3h, Rfk,
Slu7, C1qc, Hspa8, Cd53, Chmp5, Gstp1, Tspan3, Cdv3l1, Akr1a1, Ephx2, Mrps25, Arl8b, Crem, Lamtor2, Acp2, RGD1564906, Churc1, Rbpms2, Tns1, Anpep, Sec11a, Mrfap1, Tubb4b, Acadm, Pcca,
Enpep, Tyrobp, Acox1, Igfbp3, Mrpl16, Cd63, Sat2, Ccl6, Dab2ip, Pacc1, Tfrc, Dcxr, Gstt3, Etnk1, Fkbp5, C7h8orf82, Tmem252, Lrpprc, Ctla2a, Acaa2, Slco1a1, Kank1, Calm2, Adora3, Fhl1,
Rps3a, Ap2m1, Man2c1, Ywhah, C1qb, Maged2, Psmc2, Ldhal1, Cp, Gpx3, Ahcy, Adtrp, Vdac3, Mgat4b, Cblb, Khk, Son, Atp6ap2, Plpbp, Cubn, Fgl2, Uty, Acy1, Ctss, Glul,
Pcbp1, Nipsnap1, Cltc, Haao, Bri3, Cert1, Hnrnpm, Hspe1, Klk1b3, Jmjd1c, Pkp4, Fbxw5, Snx5, Tgm2, Psme2, Eci3, Sod2, Immt, Psat1, Cdkn2c, Usp14, Ppp3r1, Dpp4, Rpsa, Hrg,
Ddc, Ubr7, RGD1561181, Gamt, Rps19, Ndufa5, Ivns1abp, Ethe1, C1qbp, Btf3, Ppp2ca, Bcap31, Dusp3, Ndel1, Rapgef5, Pgam1, Hnrnpk, Mtarc2, Atp5mc1, RT1-DMb, Ndfip1, Ms4a7, Ptpn6, Cnppd1, Gmfg,
Lyz2, Plac8, Nlgn2, Sdf4, Atp5pb, Mrpl11, Stradb, Tcp1, Mccc1, Cycs, Rbis, Hacl1, Hprt1, Uqcrh, Rab6a, LOC494529, Tpt1, Rap1gap, Sub1, Cd74, Gclc, Ifngr1, Rnf128, Sdhb, Timm23,
Ugdh, Clec4a3, Ctsl, Egln1, Hmga2, Rbbp7, Acsm2, Rims2, Hadh, Dapk1, Ptcd3, Gdi2, Xpo1, Fcgr3a, Nat8f3, Fgf9, Smim7, Anxa1, Cmbl, Rpl39, Fbln5, Dstn, Atp1b1, Chchd3, Txn1,
Bckdhb, Vegfa, Dync1i2, Ezr, Uhrf2, Stard7, Pecr, Psmc1, Khdc4, Arf4, Use1, Afg3l2, Uba2, Rps15, Wbp2, Acsl3, Psmb7, Cops4, Prelid1, Mpnd, Atp5mc3, Cxcl10, Tmed9, Sod1, Cyb5a,
Glyatl2, Rpl23, Rnasek, Pnpla2, Rack1, Park7, Vps25

Down-regulated or lower (292):
Atp6v1c1, Hcfc1r1, Clcn1, RGD1565157, Wdr83os, Dohh, Kdelr1, Ccl2, Pcolce, Amfr, Fam20c, Hsbp1, Crtap, Rpl6, Sf3b2, Ints14, Cisd3, Akr1b1, Mag, Lage3, Thada, Ggh, Atp6v0b, Plpp2, Taldo1,
Vamp5, Smad5, Ccng1, Nptxr, Dnaja2, Coa5, H1f0, Cryz, Lmcd1, Dusp7, Calb1, Rpl29, Ndrg1, Parp16, Adss2, Araf, Gatm, Fbp1, Pmvk, Mtmr10, Stmn1, Gpha2, Pdk2, Dus1l, PTHR1,
Cryab, Id2, Slc25a25, Timm8a1, Cnpy3, Gjb1, Tmem256, Pccb, Hebp1, Rnpep, Itm2c, Napa, Calm3, Cideb, Col4a1, Ak2, Selenop, Mmp14, Igfbp5, Coprs, Apcs, Pnrc1, Phldb1, Retsat, Ndufb8,
Lamp1, Uap1l1, Umod, Apoe, Acadvl, Psmb3, Tsc22d1, Pabir1, Flna, Sdf2l1, Galnt11, Nap1l4, Jun, UGT1A6, Cops9, Smpd1, Cox7a2l, LOC302085, Manba, Sptbn1, Pdzd11, Xylt1, Scamp2, Slc7a7, Glyr1,
Serp1, Micos10, Slco4a1, Nsa2, Puf60, Isoc2b, Rhot1, Fahd1, Me1, Rps17, Emc2, Slc9a3, Anapc2, Ibsp, Cotl1, S100a4, Eef1b2, Samm50, Banf1, Naxe, Kmo, RT1-Da, HIST1H4B, Klf15, Bckdk,
Tacr1, Slc17a5, Slc31a2, Prkg2, Mpc1, Aldh6a1, Adam15, Cox19, Mal2, Gng13, Gldc, Isyna1, Canx, Fuom, Hddc3, Atp5f1d, Psmb4, Sdcbp, Mrpl28, Lamb1, Wfdc2, Ndufs2, Fmo1, Popdc2, Nr2f2,
G6pc1, Slc4a4, Zfp36l1, Cdc50b, Atp5f1a, S100a16, Rrp7a, Comtd1, Sc5d, Nrep, Spns1, Rps10, Rtl8a, Chst10, Uqcc2, Cfl1, Cela1, Fxyd2, Cox5a, Ldhb, Rab17, Btg2, Slc45a3, Slc6a8, Eln,
Nupr1, Cdkn1c, Acta2, Cstb, Rps8, Capg, Echdc2, Ybx1, Nedd4, Pts, Sert1, Septin4, Pttg1ip, Ran, Agpat1, Nudt16l1, Msrb1, Furin, Mgst1, Mdh2, Aadat, Tmpo, Slc22a2, Etfb, G0s2,
Dhrs11, Sdc2, Pah, Degs1, Nedd8, Gc, Slc16a1, Galnt2, Slc37a4, Slc25a10, Chpt1, Gyg1, Rnf10, Sostdc1, Ndufs7, Ldhd, Dpp7, Tst, Defb1, Kifc1, Manbal, Ghdc, Cltrn, Pth2r, Bach1,
Sparc, Maf, Slc19a1, Nme2, Igsf11, Ndufa3, Mvk, Pdgfa, Col18a1, Lamtor1, Dio1, Sumo3, Prph, Lactb2, Sult1c2a, Msmo1, Hspa4, Cisd1, Fmc1, Pgap6, Glod5, Mgat3, Gucy1b2, St3gal6, Slc29a3,
Erp29, Csde1, S100a1, Jup, Tmem126a, Abhd17c, Lrpap1, Espn, Plau, Copz1, Rpl32, Fads1, Palm2akap2, Pck1, Cdc42, Mpp1, Rarres2, Ctbp1, Mrps5, Gal, Ndufb7, Pgm2, Clcnka, Ctdsp1, Vps51,
Ldha, Tmem14c, Bsnd, Rraga, Camk2n1, Mrpl10, Ndufaf8, Ube2z, Inmt, Sars1, Lrp2, Gbe1, Hbs1l, Trappc1, Plpp3, Cyp2e1, Stmp1
